H3C11
Homo sapiens, CM4AI KOLF21J CRISPRi Gene Perturbation Atlas, Harmonizome

Up-regulated genes (259):
RIMS2, DPEP2NB, KCNA3, CD5, ACSS1, TIGD2, BTBD19, OVGP1, ZNF770, GPR107, MCM3, MOGAT1, GRN, GRIN3B, SLC15A5, DTNBP1, PON1, C11orf52, SLC31A2, CSTL1, THEMIS, S100A14, HIGD1C, ANAPC16, GABRR3,
FYB1, GABRP, PCP4L1, GTF2E2, IL2RB, GLYAT, COPS9, KIF21A, CNTNAP1, SLC46A3, SLC6A13, SNRNP48, LYNX1, HTR1B, PTGS1, LMOD2, CCNL2, FAM47E, SLC45A1, PIWIL1, ING4, CEP85, INSYN2B, IL22RA1, FABP12,
COL4A5, GNRHR, P2RX1, SLC25A34, MSANTD3, ZDHHC13, PCDHGA1, ABCA9, P2RX6, CFHR3, BANF2, ZNF212, ZNF396, SULT2B1, PPP1R3D, OR2A12, ZNF548, IGIP, TIMD4, MS4A13, TNIP3, ARHGAP20, CS, DND1, CTSV,
IGFL3, PTCD3, SHKBP1, CCNA1, TTLL9, TBATA, BPIFB1, MRC2, CD177, MS4A15, ERVV-2, SESN1, CBX4, PCDHGB3, SPAG9, DQX1, PAX6, PNPLA1, TDRD9, NUDCD2, CBLIF, CHRNA6, RTP1, CYGB, DRD3,
TRAM1L1, BTNL9, ADAMTS16, GBA3, CHRNA2, CES3, CAPN9, PLA2G2C, HTR1F, MOGAT3, ADRB3, KIAA2012, SLC26A7, DNAJC5B, PROKR1, SLC16A6, KCNK3, CSPG4, ADAR, HSF5, SMIM42, PTGER3, GAD1, GALNT15, IKZF3,
PLB1, FOSL2, CRB1, SCN2B, MYCT1, POSTN, WNK4, TNFRSF25, SNURF, PPM1M, ERFL, ARL5B, CABCOCO1, EPX, ROCK2, TMEM86A, HBZ, TRIM55, GPRC5A, EFCAB13, CELF6, LNPEP, HSD11B1, GNAT2, CORO1B,
AP4B1, SCAF1, CLIP4, GLRA3, CREB3L3, XCR1, LGALS14, PLAT, MGARP, TMIGD3, ADGRF3, UBE2L5, BAIAP3, IRF8, HBE1, CGNL1, CSRNP1, ZMYND15, GPR149, LY96, ADGRG3, POGZ, HTR3C, WDR55, PGR,
SYNJ2, REG4, OSTN, HPGDS, HAS1, TMPRSS7, SGCG, CCDC190, H3-7, TIGIT, RFTN1, EIF3B, TSLP, PLCL1, TRPV6, PTX3, LY6G6D, SMCO2, S1PR3, IPO11, OTP, NCALD, ITK, SNTB2, MYLK2,
SLC23A3, MMP16, C1orf146, PANO1, RNF17, CORO2B, CYP7A1, B3GNT6, CISH, CASQ2, IL1A, KRCC1, MAD2L1, GLB1, NOX1, C1orf105, TMT1B, WDR24, FABP9, PXDNL, ZNF300, SPTBN5, GJB6, UTP6, SEZ6L,
GDPD3, SLC12A3, YWHAG, PTPN13, GBX1, PDYN, TMEM132E, THSD1, ZC3H12D, CDH12, PROX2, ZNF765, NTRK1, RNF228, ATOH1, EVI5, PNLIPRP1, OR2T8, SLC2A13, CRHBP, CCDC42, C15orf62, CLEC1A, HAO2, GABRB1,
TACR1, POU3F2, DKK1, CEP57L1, TXNDC2, LRRN4CL, AJM1, ADCY8, NCAN
